# Lcdd Monoclonal Chain Pc GSE119048 1

Organism: Mus musculus
Source: Enrichr library RNAseq Automatic GEO Signatures Mouse
Set type: genes differentially expressed between conditions of a GEO RNA-seq study

Up-regulated or higher (250):
2810021J22Rik, Abca17, Abca3, Abca8b, Abcc10, Abhd2, Ackr3, Adam6b, Alas2, Aldh16a1, Alms1-ps2, Alpl, Ankrd24, Ankrd55, Apoa2, Arg2, Arrdc4, As3mt, Atat1, Atp6v0c-ps2, BC049715, Bid, C4bp, Cabyr, Carmil2,
Ccdc120, Ccdc163, Cd24a, Cd300ld5, Cd59a, Cd8b1, Cdip1, Cdk11b, Cenatac, Chid1, Chrnb1, Ciapin1, Clk4, Cnih1, Cnot8, Col20a1, Col7a1, Coro2b, Csad, Csnk1e, Cul9, Cyb5rl, D6Ertd527e, Ddb2, Ddit3,
Dtx3, Dync2li1, Ebi3, Elmo3, Eml2, Ercc5, Erdr1x, Erlec1, Ermard, Ero1b, Erp29, Erp44, Exoc6b, Fbxw10, Fgf21, Fhit, Fkbp11, Fkbp14, Fosb, Ftl1-ps1, Ftl1-ps2, Ftl2-ps, Garin3, Ggh, Ggnbp1,
Glo1, Glo1-ps, Glt8d1, Gm11478, Gm11735, Gm12164, Gm12247, Gm12276, Gm12663, Gm14121, Gm14292, Gm14584, Gm14681, Gm3375, Gm5815, Gm5960, Gm6166, Gm6206, Gm6311, Gm6394, Gm7993, Gm8494, Gm8810, Gm8818, Gpx7,
Greb1l, Gtpbp2, H2-Q1, H2-T10, H2-T13, H2-T3, H2-T7, H2ac12, Hba-a1, Hba-a2, Hbb-bs, Ppox, Hdac10, Hibadh, Hirip3, Hmces, Hmga1b, Hs3st3b1, Hsd17b8, Hsp90b1, Hspb6, Idh2, Ighv4-1, Igkc, Iglc1,
Iglv1, Il6st, Intu, Irgc, Itga2b, Izumo4, Kbtbd12, Kifc2, Kit, Klk8, Klra17, Kpna2rt, Lmntd2, Lratd2, Lrrc45, Ly6c1, Ly6c2, Ly6d, Mapre3, Mbd6, Mcoln3, Mphosph10, Mrpl37, Mrpl48-ps, Mxra7,
Myo1h, Mzb1, Nedd4, Neurl1a, Nle1, Nme3, Ntn5, Nucb2, Oosp1, P2rx3, Pard3b, Pcyt2, Pde3b, Pdia4, Pdia6, Pdk1, Pdzd4, Pfkm, Pim1, Pim2, Pinlyp, Pira2-ps2, Pla2g6, Plxdc1, Pon3,
Porcn, Ppcdc, Ppfibp1, Prmt7, Prpf40b, Prss29, Ptov1, Rabgap1l, Rasip1, Rftn1, Rnaset2a, Rnps1-ps, Robo1, RP23-179K7.3, RP24-229E19.1, Rpia, Rpl3-ps1, Rpl3l, Rps2-ps10, Rps2-ps6, Rps6kb2, Rps7-ps3, Cd36, Scpep1, Sema4g,
Serpina3i, Serpine2, Sh3bgr, Slc22a17, Slc50a1, Slc66a2, Slc7a6os, Snca, Snrnp70, Snx22, Spint2, Spns3, Srsf2, St6galnac1, Stk25, Stox2, Syde2, Tacc2, Tbxa2r, Tchp, Tdg-ps, Tdg-ps2, Tgfb2, Tincr, Tle2,
Tma7-ps, Tmeff1, Tmem102, Tmem123, Tmem150a, Tmem181c-ps, Tmem191, Trim39, Trim68, Tspan8, Tspyl2, Ttc41, Tuba3b, Txnip, Unc13b, Upb1, Wdr90, Whrn, Wnt10a, Zbed3, Zfp14, Zfp30, Zfp365, Zfp579, Zfp61

Down-regulated or lower (250):
Acod1, Adap1, Ahnak, Ahnak2, Akap6, Aloxe3, Apoc2, Apoe, Cd101, Cd22, Cd300lb, Cd300ld, Cd300ld4, Chst11, Clec1b, Clec2g, Clec4d, Clec4e, Cpeb2, Csf1, Csf2rb2, Csf3r, Cxcr2, Cxcr3, Dnm3,
Dusp4, Efcab3, Eps8l1, Fcgr4, Fgl2, Ftl1, Gas7, Gimap4, Gimap8, Gm16464, Gm20730, Gm43218, Gpx3, Grhl3, Gsr, Gvin1, Gvin3, Hdc, Htatip2, Hvcn1, Ifnlr1, Igha, Ighg1, Ighg2b, Ighg2c,
Ighg3, Ighj1, Ighj2, Ighj3, Ighj4, Ighm, Ighv1-12, Ighv1-15, Ighv1-18, Ighv1-19, Ighv1-19-1, Ighv1-21, Ighv1-21-1, Ighv1-22, Ighv1-24, Ighv1-25, Ighv1-26, Ighv1-27, Ighv1-31, Ighv1-34, Ighv1-35, Ighv1-37, Ighv1-38, Ighv1-39, Ighv1-4,
Ighv1-42, Ighv1-48, Ighv1-5, Ighv1-50, Ighv1-52, Ighv1-53, Ighv1-55, Ighv1-56, Ighv1-58, Ighv1-59, Ighv1-61, Ighv1-64, Ighv1-66, Ighv1-67, Ighv1-69, Ighv1-7, Ighv1-70, Ighv1-72, Ighv1-74, Ighv1-75, Ighv1-76, Ighv1-77, Ighv1-78, Ighv1-80, Ighv1-81,
Ighv1-82, Ighv1-84, Ighv1-85, Ighv1-9, Ighv10-1, Ighv11-2, Ighv13-2, Ighv14-2, Ighv14-3, Ighv14-4, Ighv15-2, Ighv2-2, Ighv2-3, Ighv2-4, Ighv2-5, Ighv2-7, Ighv2-9, Ighv2-9-1, Ighv3-1, Ighv3-2, Ighv3-3, Ighv3-6, Ighv5-12, Ighv5-15, Ighv5-16,
Ighv5-17, Ighv5-6, Ighv5-9, Ighv6-3, Ighv6-5, Ighv6-6, Ighv7-3, Ighv7-4, Ighv8-12, Ighv8-5, Ighv8-8, Ighv9-1, Ighv9-2, Ighv9-3, Igkj1, Igkj2, Igkj3, Igkj4, Igkj5, Igkv1-110, Igkv1-117, Igkv1-135, Igkv1-88, Igkv1-99, Igkv10-94,
Igkv10-96, Igkv12-38, Igkv12-44, Igkv12-46, Igkv12-89, Igkv12-98, Igkv13-84, Igkv13-85, Igkv14-100, Igkv14-111, Igkv14-130, Igkv15-103, Igkv16-104, Igkv17-121, Igkv17-127, Igkv19-93, Igkv2-109, Igkv2-137, Igkv3-10, Igkv3-12, Igkv3-2, Igkv3-4, Igkv3-5, Igkv3-7, Igkv4-50,
Igkv4-53, Igkv4-55, Igkv4-56, Igkv4-57, Igkv4-57-1, Igkv4-58, Igkv4-59, Igkv4-60, Igkv4-62, Igkv4-65, Igkv4-68, Igkv4-71, Igkv4-72, Igkv4-73, Igkv4-74, Igkv4-77, Igkv4-78, Igkv4-80, Igkv4-91, Igkv5-39, Igkv5-43, Igkv5-45, Igkv5-48, Igkv6-14, Igkv6-15,
Igkv6-17, Igkv6-23, Igkv6-25, Igkv6-32, Igkv8-16, Igkv8-19, Igkv8-21, Igkv8-24, Igkv8-27, Igkv8-28, Igkv8-30, Igkv9-120, Igkv9-123, Igkv9-124, Igkv9-129, Il1rn, Itgam, Kcnh6, Klrb1b, Kpna2, Lrrk2, Mefv, Mreg, Noct, Nxpe1-ps,
Nxpe4, Orai2, Padi4, Parm1, Pik3r6, Pltp, Ralgds, Rps7, S100a9, Shtn1, Slco4c1, Sorcs2, Spib, Spon1, Stx11, Tacstd2, Trib2, Trim12a, Trim5, Trp73, Ubash3b, Vim, Wfdc17, Wipf3, Zfp280b

Study: GSE119048
